atropine
Homo sapiens, DSigDB

Evidence: expression signature from Connectivity Map microarrays

Down in HL60 cells (6):
FAM3C FBXO11 NAP1L1 NUP160 NXT2 TCF7L2
